# Animal models cone compiling dystrophies, PMC5063185 (Table1)

Organism: Homo sapiens
Source: Enrichr library Table Mining of CRISPR Studies
Set type: hits from tables of published CRISPR screens

Genes (13):
ELOVL4, ADAM9, GC1, CNGB3, RPE65, NRL, NR2E3, LRAT, RPGR, NPHP4, RPGRIP1, BEST1, GUCY2D

Study: PMC5063185
